Organism: Mus musculus
Source: Enrichr library HDSigDB Mouse 2021
Set type: gene signatures collected for Huntington's disease research
Resource: https://www.hdinhd.org/

Genes (13):
- Ankrd12 (ankyrin repeat domain 12)
- Arglu1 (arginine and glutamate rich 1)
- Casp8ap2 (caspase 8 associated protein 2)
- Eif3a (eukaryotic translation initiation factor 3, subunit A)
- Gnas (GNAS complex locus)
- Map1b (microtubule-associated protein 1B)
- Mmp16 (matrix metallopeptidase 16)
- Plp1 (proteolipid protein (myelin) 1)
- Plxna2 (plexin A2)
- Rps15 (ribosomal protein S15)
- Rps19 (ribosomal protein S19)
- Snx14 (sorting nexin 14)
- Ybx1 (Y box protein 1)

Gene list: Genes Up-Regulated In Spinal Cord Vs Brain Derived OPCs (scRNA-seq) PMID30078729
Study: PMID:30078729
